Gene list: heliotrine-2180
Species: Homo sapiens
Database: Harmonizome dataset CMAP Signatures of Differentially Expressed Genes for Small Molecules
Set type: small molecule perturbation
Association: gene-small molecule associations by differential expression of gene following small molecule perturbation
Measurement: gene expression by microarray

Increased expression (96):
TFF2, UPF3A, PKNOX2, CD6, STUM, MAP7, TTLL7, SFTPB, TPD52L1, GRIP2, RHBDF2, KIF5A, STAB1, PAPPA2, SFN, MTHFR, BIN1, OPRL1, SYTL2, GLRB, SORBS3, TCN1, LPAR3, LOC730101, SLC4A4,
KCNMB4, PARP11, GAREM1, IGLL1, DCAKD, FLJ11292, HEG1, ALDOB, SLC35D2, SYDE1, SPTB, DBP, PRKCA, BTNL3, HDAC7, SMPX, MTARC1, SFTPC, SPDEF, SLC15A1, GRM1, PMP22, RUFY3, PNMA8A, GTPBP1,
CEACAM21, CNTNAP1, NDST1, PRLR, GPM6B, CFB, CRYGC, PRKCQ, PAPPA, APOC4, MECOM, SOX2, RBFOX1, NOTCH3, PKNOX1, SPART, PEX16, PCDH9, FGF17, CFAP410, PLSCR3, NOX5, SEL1L, PRSS22, SIM2,
LTBP3, MFAP3L, MASP1, ACRV1, CATSPERZ, EPS15L1, NECTIN2, CPEB3, PRKACA, CDK10, PRODH2, SMR3A, ERICH1, HSD17B1, MMP14, GNB1L, GPR137, HTR2A, TMEM140, ITPR3, N4BP2L2-IT2

Decreased expression (97):
HLA-J, INCENP, ZNF573, KCNS1, CORT, SLC15A3, TRAF1, TUBA4B, APOBEC2, QTRT1, XDH, KRT8P12, RRP1, RNF126P1, RHOBTB2, ANXA2P2, GSTA4, TRPC4AP, IFI6, SLC44A1, CNR2, MICAL3, TAF15, SLC17A9, HERC6,
PCYT2, PARG, EEF2KMT, ASL, LZTS3, TTLL1, PITRM1, DEAF1, ADAM15, CHST2, MXD3, ZNF34, AMPD2, CLCF1, DOLK, IFIT2, IGLL3P, CTSD, MED9, TGFBR1, KLK5, GPR27, NBEA, IQCC, GABARAPL1,
TAS2R10, ISOC2, CHMP6, NKX3-2, NFE2L3, MAPK12, LRRC20, MVD, PLTP, PTPRS, IMPDH1, ADGRE3, SNRPC, WNT16, TICAM1, ADGRG2, ACP3, ACOX2, KLHL28, RNPEPL1, ZNF74, IL22, CORO7, IDI2-AS1, OR12D2,
POM121L2, SFT2D2, PHC1, DOK3, GABRA4, RAB3A, AP5S1, CDK3, MBTPS2, ZNF155, PLPPR3, ABCA7, GLCE, WASF3, XYLT2, TBXAS1, PLA2G7, TRIM45, TEDC2, ME3, CIDEC, CD300C
